Gene set: BRD-K81418486_vorinostat_SNUC4_6.0_h_10.0_um
Species: Homo sapiens
Database: Harmonizome dataset LINCS L1000 CMAP Signatures of Differentially Expressed Genes for Small Molecules
Set type: small molecule perturbation
Association: gene-small molecule associations by differential expression of gene following small molecule perturbation
Measurement: gene expression by L1000 assay

Increased expression (91):
- 1060P11.3
- AAMDC (adipogenesis associated Mth938 domain containing)
- ABCA8 (ATP binding cassette subfamily A member 8)
- ADAMTS1 (ADAM metallopeptidase with thrombospondin type 1 motif 1)
- AKAP12 (A-kinase anchoring protein 12)
- ALDOC (aldolase, fructose-bisphosphate C)
- AMDHD2 (amidohydrolase domain containing 2)
- BBX (BBX high mobility group box domain containing)
- BLVRA (biliverdin reductase A)
- BNIP3L (BCL2 interacting protein 3 like)
- CASP7 (caspase 7)
- CCN1 (cellular communication network factor 1)
- CCN2 (cellular communication network factor 2)
- CD36 (CD36 molecule (CD36 blood group))
- CGRRF1 (cell growth regulator with ring finger domain 1)
- CORO1A (coronin 1A)
- DCN (decorin)
- DHRS2 (dehydrogenase/reductase 2)
- DNAJC6 (DnaJ heat shock protein family (Hsp40) member C6)
- ECI2 (enoyl-CoA delta isomerase 2)
- EGR1 (early growth response 1)
- ENPP1 (ectonucleotide pyrophosphatase/phosphodiesterase 1)
- FADS3 (fatty acid desaturase 3)
- FAM117A (family with sequence similarity 117 member A)
- FKBP1B (FKBP prolyl isomerase 1B)
- FN1 (fibronectin 1)
- FOS (Fos proto-oncogene, AP-1 transcription factor subunit)
- FOSB (FosB proto-oncogene, AP-1 transcription factor subunit)
- FYN (FYN proto-oncogene, Src family tyrosine kinase)
- G6PD (glucose-6-phosphate dehydrogenase)
- GADD45B (growth arrest and DNA damage inducible beta)
- GCH1 (GTP cyclohydrolase 1)
- GLRX (glutaredoxin)
- GNAS (GNAS complex locus)
- GULP1 (GULP PTB domain containing engulfment adaptor 1)
- H4C8 (H4 clustered histone 8)
- HERPUD1 (homocysteine inducible ER protein with ubiquitin like domain 1)
- IGFBP5 (insulin like growth factor binding protein 5)
- IGKV1-5 (immunoglobulin kappa variable 1-5)
- IGKV4-1 (immunoglobulin kappa variable 4-1)
- IGLJ3 (immunoglobulin lambda joining 3)
- IGLV2-23 (immunoglobulin lambda variable 2-23)
- KCTD5 (potassium channel tetramerization domain containing 5)
- LGALS1 (galectin 1)
- LPIN1 (lipin 1)
- MAN1A1 (mannosidase alpha class 1A member 1)
- MAP7 (microtubule associated protein 7)
- MAPRE2 (microtubule associated protein RP/EB family member 2)
- MAPT (microtubule associated protein tau)
- MLF1 (myeloid leukemia factor 1)
- MT1X (metallothionein 1X)
- MT2A (metallothionein 2A)
- MYH10 (myosin heavy chain 10)
- NEU1 (neuraminidase 1)
- NOSIP (nitric oxide synthase interacting protein)
- NPY (neuropeptide Y)
- NRGN (neurogranin)
- OAT (ornithine aminotransferase)
- PCSK1N (proprotein convertase subtilisin/kexin type 1 inhibitor)
- PDGFD (platelet derived growth factor D)
- PDP1 (pyruvate dehydrogenase phosphatase catalytic subunit 1)
- PEG10 (paternally expressed 10)
- PLA2G15 (phospholipase A2 group XV)
- PRKAR2B (protein kinase cAMP-dependent type II regulatory subunit beta)
- RAP1GAP (RAP1 GTPase activating protein)
- RGS10 (regulator of G protein signaling 10)
- RGS2 (regulator of G protein signaling 2)
- SCG2 (secretogranin II)
- SCGB1D2 (secretoglobin family 1D member 2)
- SCPEP1 (serine carboxypeptidase 1)
- SERPINE2 (serpin family E member 2)
- SERPINI1 (serpin family I member 1)
- SGCE (sarcoglycan epsilon)
- SGK1 (serum/glucocorticoid regulated kinase 1)
- SKAP2 (src kinase associated phosphoprotein 2)
- SLC1A1 (solute carrier family 1 member 1)
- SPTSSA (serine palmitoyltransferase small subunit A)
- SRPX (sushi repeat containing protein X-linked)
- SST (somatostatin)
- ST6GALNAC5 (ST6 N-acetylgalactosaminide alpha-2,6-sialyltransferase 5)
- STXBP1 (syntaxin binding protein 1)
- TACSTD2 (tumor associated calcium signal transducer 2)
- TBPL1 (TATA-box binding protein like 1)
- THBS2 (thrombospondin 2)
- TSPAN7 (tetraspanin 7)
- TUBA1A (tubulin alpha 1a)
- TUBA4A (tubulin alpha 4a)
- TUBB2A (tubulin beta 2A class IIa)
- TXNIP (thioredoxin interacting protein)
- VAT1 (vesicle amine transport 1)
- ZBED2 (zinc finger BED-type containing 2)

Decreased expression (74):
ADORA2B AGR2 ALDH3A2 ANO1 ANXA3 AQP9 ATF5 AUTS2 BASP1 BDH1 BHLHE40 BTG3 CA12 CCND1 CCND2 CDH17 CDKN1B CEACAM6 CELF2 COA3 COL6A1 CST7 CTSS CXCL1 CXCL2
CXCL3 CYC1 EIF5A ERBB2 ETV1 FERMT1 FOXM1 GPX2 GRWD1 GSAP HDGF HMGB2 IGFBP1 IRAK1 KEAP1 KIF20A MARCKS MICALL1 MYC MYO5C NME1 NSMAF OPHN1 PHLDA1 PLAC8
PLBD1 PLK1 PSCA PTGES PWP1 RCN1 RPL10 SLC39A8 SLC7A1 SLCO1B3 SLCO4A1 SNRPE SPRY2 STC2 TFF1 TLCD3A TLE1 TNS3 TP53 TRIB3 UFC1 USP22 VPS28 ZMYND11
